Gene list: HCK
Species: Homo sapiens
Database: Harmonizome dataset LINCS L1000 CMAP CRISPR Knockout Consensus Signatures
Description: HCK proto-oncogene, Src family tyrosine kinase. The protein encoded by this gene is a member of the Src family of tyrosine kinases. This protein is primarily hemopoietic, particularly in cells of the myeloid and B-lymphoid lineages. It may help couple the Fc receptor to the activation of the respiratory burst. In addition, it may play a role in neutrophil migration and in the degranulation of neutrophils. Multiple isoforms with different subcellular distributions are produced due to both alternative splicing and the use of alternative translation initiation codons, including a non-AUG (CUG) codon. [provided by RefSeq, Feb 2010] (NCBI Entrez Gene Database, 3055)
Link: https://ncbi.nlm.nih.gov/gene/3055
Set type: gene perturbation
Association: gene-gene associations by differential expression of gene A following perturbation of gene B
Measurement: gene expression by L1000 assay

Increased expression (250):
XIC AKAP12 DNAJA3 ISG15 CA2 GATM SMC1A MBOAT7 KRT7 AQP3 TSPYL5 IFI27 MKNK1 EPCAM ZHX2 COL4A5 SLC5A6 PLEKHA5 ARID4A ADAMTS5 MX1 SORD STK10 ALCAM SLC18A1
HSPH1 NLRP2 BST2 SLC1A1 SLC37A4 MTCL1 EZR BHLHE41 PLPP3 CLC MICAL2 CHAC1 CXCL2 JAK1 MT1M MYO1C ZNF395 IFIT1 ASS1 DKK3 RNASE1 COL18A1 MYBPC1 MT1F ASNS
TAGLN2 LUM HSPA8 TGM2 CH25H YARS1 TSPAN8 LAMC2 KCNJ16 SORL1 ADIRF DENND2D SLC7A11 EDNRB TSC22D1 ANXA3 EIF5A DNM1L FBP1 ABCG2 HSPB8 HSPA2 P4HA2 TBX3 GAL
SLC4A4 DRC9 TNFAIP6 COG2 CPA3 CHST15 ABLIM1 PCSK6 PLIN2 IFI6 HMGA1 TFRC SPINT2 ENPEP TFPI2 HMGCS2 CYP2J2 DAXX SLC39A8 UBA1 SLC25A13 VAMP8 IL6 GPI LAMP3
CHN1 PTPRK PERP CXCL6 PHF11 PFKL PWP1 GPC4 COL14A1 ITPR3 SLC22A4 AK4 PLK2 PLAAT3 FKBP4 CDR2L ALDH1A1 TCIM SLC38A2 GSDME MMP3 ANPEP FRZB CERS2 GALNT6
CYP4B1 TM4SF4 USP9X ACP5 MTARC2 CD59 GREM1 PSAT1 GRAMD2B KRT18 DOCK9 ARHGAP29 MCAM HOPX EGR2 H2AC6 AQP9 GSTZ1 EGFL6 EIF1AX AP2M1 KIF5C CD40 BIK CACNA1A
DNAJC1 CREM OAS2 RHOF RBMS1 ISLR ACOT7 ITGAV NRIP1 PDE4B ELL2 ADAM12 DDAH1 IGF1 FUT8 CDH5 CFB RELB ADO PON2 C1orf115 KDM5C PPFIBP2 HERC5 TNIK
PRSS3 DCN IRS2 MAOB PDZD2 SNAP23 SEC14L1 OFD1 NEFH NIBAN1 INTS6 ARNT2 ALPL SCG5 ABL1 TFPI CD81 CILP CD52 KDM6A APOLD1 LAMA3 PTER RXYLT1 GOLGA8A
RASIP1 AQP1 SLC3A2 MMP1 BANP KAZN QDPR BAG2 EPAS1 STC2 TAPBP DKK1 EVA1B RUNX3 GNB1 HMOX1 FGFR1 PRSS23 RAB9A COL4A2 CCL22 CHERP HILPDA GREM2 ATIC
ALDH5A1 CXCR4 DNAJA1 MICB PLXND1 SOCS1 MID1IP1 TIMP2 SEMA4C IL1R2 NR3C1 RAB20 IL33R UBE2E3 CCNB1 ASPA TIE1 TOM1L1 MBD1 MTG1 MYO1B NPL TDP2 RALBP1 KMO

Decreased expression (250):
RPS4Y1 EIF1AY KDM5D DDX3Y IGFBP5 S100A9 PCP4 S100A8 USP9Y GAS1 ACSL1 CD9 DPYD HMGB2 TMEM158 SCNN1A PCNA NOTCH1 CEACAM7 SERPINF1 SOCS2 CCR2 KRT15 PCLAF CXCL9
NDRG1 CDHR1 KCTD12 MUC5B AIM2 PLCB1 HSD11B2 SLC39A6 TTTY15 CLCA4 VAV3 PFDN4 MAOA COG7 CNPY3 CXCL14 KRT23 CYBB EXT1 UBE2D1 SNTB1 LSM7 MDFIC PRKAR2B ITGA4
CENPU XPO7 EMP1 S100A6 CASP2 CA12 CP PECR ADIPOQ ACAT1 ZNF217 NUPR1 PTGER4 PITX1 SH3TC1 SATB2 PLIN1 PRKCB CAST CEACAM5 INAVA NOX1 BCL11A GSTA4 ALDH3A2
HACD2 PLCB4 TIMM22 CEACAM1 CD3D SELENOP SQLE PNMA8A ACSL4 MCTP1 KLK11 FGG CFTR SFRP1 ZFP36 RTN3 ANGPT1 EFNA5 RNH1 TYMS CCL20 E2F2 DPM1 SLC14A1 FRMD4B
ARL6IP5 NPY RHCG ARHGEF10 DNTT COBLL1 OGT TFCP2L1 DMAC2L TOX3 LAMB1 AFP CTSB TMEM106C BMERB1 HACD3 GPC1 NOVA1 SYNM ZDHHC13 CDC42EP3 APOH HIP1 MACROH2A1 LMNB1
EFNA1 COCH CD2 TBC1D16 CAMK2N1 CD14 CEACAM6 SYNE3 RDH11 TIMP3 CDH16 FABP4 KIF1B TM9SF4 TAGLN F3 PARM1 ATP8B1 FCN1 FHL1 CCL21 GABRE SCD CRYBG3 TSPAN7
DSC2 HS2ST1 ATP9A ST6GAL1 ID1 RUBCNL FAM30A BPIFA1 MGP NPM3 SCN3A SNCA RAI2 KHDRBS3 HLA-DQA1 ADAM9 EFEMP1 BPGM CASP1 SCRIB GNE DPYSL2 CFP TMEM230 INSIG1
ADAMDEC1 LST1 DDHD2 HMGCR SUPV3L1 PFKFB3 ARFGAP3 BLNK CASP3 DEGS1 SCPEP1 PEG10 LEF1 NOL3 CASD1 VCAN CTDSPL CHI3L1 FERMT1 EIF4G1 STAU2 SSR4 NIPSNAP2 ACAD8 GLB1L2
CDK2AP1 DHRS3 ARG2 ALOX5AP SKIC2 FBXL7 HOXB2 MFAP5 TMEM120B MGAT2 OXSR1 FABP1 VIL1 YWHAB NAPA CTSZ CRABP2 MZB1 MFF HDAC9 NDUFA7 TASL CCL19 SETBP1 ATP10B
FLI1 ACTG2 PRKY CD1D PTGER3 PRKCA GPR88 TMEM243 MYCN HBB MUC4 RBM3 KCNN4 ACAT2 SPTSSA IGFBP6 PIMREG PSMB3 EPHB3 NFIX NEAT1 PIM1 HP CLU ST3GAL5
